Gene list: Rna Androgen-Regulated Human Granulosa GSE158218 1
Species: Mus musculus
Database: Enrichr library RNAseq Automatic GEO Signatures Mouse
Study: GSE158218
Set type: genes differentially expressed between conditions of a GEO RNA-seq study

Up-regulated or higher (250):
1600029O15Rik, 1810062G17Rik, 2610008E11Rik, 2810039B14Rik, 3110067C02Rik, 4833420G17Rik, 4930512M02Rik, 9030612E09Rik, Abca8b, Adnp2, Ahr, Akap6, Amer1, Ap4e1, Aph1c, Apol10b, Arl13b, Armcx1, Asprv1, Atf7ip, Atp8a1, Atxn7, AW822252, Axdnd1, Barx2,
Baz2b, Bbs10, BC106179, Btla, Btnl10, C7, Calcoco1, Ccdc148, Ccdc92b, Cd1d2, Cd55, Cd55b, Cdkl5, Cebpd, Cep89, Cfap53, Chd2, Chrm1, Chrnb4, Cntd1, Cntln, Crbn, Crebrf, Crip3, Ctso,
Cxcl10, Cxcl5, Dennd1c, Dhx35, Disp1, Dlg3, Dmac2, Dnah7b, Dnal1, Drc10, Drc2, Dsel, Dtna, Dusp5, Dynlt2b, Dyrk1b, Efcab12, Elf5, Epc1, Ero1b, Esr1, Esyt3, Fam184a, Fam221a, Fbl-ps2,
Fbxl20, Fbxl3, Flcn, Fmo2, Fmo5, Fn3k, Folr1, Foxj2, Fxyd1, G2e3, Gabra3, Gbp4, Gca, Glb1l2, Gm14418, Gm15950, Gm16238, GM17555, GM17615, Gm26920, Gm27013, Gm37317, Gm37601, Gm44911, Gm45015,
Gm45208, Gm4782, Gm5540, Gm6176, Gm7206, Gm7347, Gm9519, Gm9903, Gpatch8, Gpbp1l1, Gzmm, Hinfp, Hnmt, Hoxb5, Hoxc5, Hoxc9, Hyls1, Ifi205, Ifi47, Igsf1, Igsf10, Il15, Ing3, Ip6k2, Itgb8,
Kansl1l, Kcnh7, Kcnj3, Kctd1, Kdsr, Klf6, Klhl14, Klhl24, Krtcap3, Lgi1, Lratd2, Lrif1, Lrrc18, Lrrc9, Lsamp, Map3k19, Gck, Mettl27, Mier1, Miso1, Mme, Mnmip1, Mterf1b, Mturn, Mx2,
Myl4, Ncmap, Nos1ap, Nox1, Nphs2, Nr3c2, Nrn1l, Nup210l, Or9r7, Paqr3, Pard3b, Parp14, Pcdh10, Pcdh8, Pcdhac2, Pcdhb4, Pcmtd2, Pigv, Plagl2, Pnpla7, Pon3, Pp2d1, Ppargc1a, Ppp1r3a, Primpol,
Prkar2b, Psen2, Rab2b, Rab32, Rap2b, Rasgrp4, Rere, Retnlg, Rfx5, Rhebl1, Rictor, Rnf144b, Rnf167, RP23-389K5.5, Rps23rg1, Rpusd3, Sash1, Scn3a, Sectm1a, Shprh, Ska1, Skint4, Slamf8, Slc12a6, Slc22a13b,
Slc6a18, Smarca5-ps, Smim22, Stil, Swt1, Syk, Tagap, Tcf4, Tchh, Tgtp2, Tmem130, Tmem175, Tmem255a, Tmem67, Tmprss2, Tnfrsf13b, Tnik, Tnrc6a, Tnrc6b, Tprkb, Trim43b, Trpm3, Tssk4, Txndc16, Ubald1,
Usp27x, Vmac, Vmn1r-ps128, Wasf1, Wdr27, Xk, Xntrpc, Zbtb20, Zcchc2, Zdhhc14, Zfhx4, Zfp1005, Zfp1009, Zfp113, Zfp182, Zfp202, Zfp36l1-ps, Zfp677, Zfp825, Zfp945, Zfp964, Zfp966, Zmat1, Zmym5, Zpbp

Down-regulated or lower (250):
Samd1, Ydjc, Haus2, Srl, Csnk2a1-ps3, Homer1, Ccdc88c, Tarbp1, Slc6a6, Nop9, Bcl6b, Mvk, Tsr3, Gm17334, GM29106, Tacstd2, Synpo, Hmgb1-ps4, Gm8038, Ptges3-ps, Lrp8, Gm8116, Glce, Adss1, Trpm6,
Shisa4, Gm13456, Vash2, Gm8741, Btaf1, 5031439G07Rik, Mrps6, Rpl17-ps9, Uso1, Sfrp4, Acot11, Oaf, Hbb-bt, Pop7, Cmtm8, Ide, GM21967, Sfxn1, Ube2f, Dusp9, Txnrd1, Gm8355, Gm15725, Tmem267, Ptgfr,
AC245272.1, Lct, Polr1g, P2ry2, Cnga4, Dtnbp1, Set, Fam131c, Slc16a8, Elf3, Adgre5, Alas2, Gm43442, Tbxa2r, Srgap1, Hrct1, Cdsn, Lrrc8a, Hsph1, Mcam, Hr, Rasa3, Nxn, Ssbp3, Uck2,
Tnfrsf26, Ptrh2, Mybbp1a, Xpot, Smim3, Lipg, Srxn1, Ier5, Armcx4, Egfl7, Bop1, Kcnj2, Nrcam, Slc29a1, Casp6, Tsku, Mthfd2, Tbc1d8, Eif4a-ps4, Actr2, Ddx54, Pprc1, Abcc4, Rftn1, Scd2,
RP23-145I16.3, Kcna7, Adarb1, Rpl14-ps1, Adrm1, Lmna, Foxs1, Ube2e1, Vwa1, Kbtbd11, Arvcf, Nfatc2, Eif2b5, Add2, Nolc1, Endog, Dpf1, Gm9761, Sema6b, Foxred2, Rcc1l, Ccn5, Pcdh12, Pth1r, Mid1,
Gpatch4, Litaf, Trp53i11, Cxxc5, Gm6161, Zfp647, Ifi211, 4933428G20Rik, Nes, Rilpl1, Cdc34, Tsr1, Gm20521, Lbh, Fzd9, Uqcc2, Idh3a, Akt1, Cd248, Chaf1b, Zfp786, Cpz, Sema4f, Vars1, Des,
Mknk2, GM20721, Gm5559, Prkar2a, Actn1, Fgfr3, Sipa1l2, Cerk, Lactb, Iars1, Tnfrsf9, Stat5a, Taok3, Macroh2a1, Bzw1, Gm12481, Rflnb, Gtpbp4, Unc5b, Insig1, Nip7, Shisa6, Tars1, Prex1, Hmgb1-ps3,
Tmem88, Tmem97, Gpat3, Chchd1, Mrpl46, Abcf2, Hip1r, Eif1ad, Gm10233, Gm5913, Srm, Abcc9, Gldc, Rnf152, Fut4, Ppm1g, Shb, Coro1c, Scd4, Podnl1, Gm14633, Colec11, Gm4724, Psma5, Slc6a17,
Mrps15, Pdss1, F2r, Bend3, Rrp1b, Stip1, Thsd1, Ddx21, Lars2, Mrpl12, Chchd4, Sec24d, Brinp2, Hira, Hmox1, Ecsit, Piezo2, Cldn5, Trib3, Spring1, Hephl1, Nars2, Rhob, Taf5l, Pdgfrb,
Slc52a3, Ttc39a, Bdh1, Nos3, Nr1h3, Aatk, Mrpl40, Dipk1a, Nop2, Cntnap2, Wdr74, Mgmt, Nim1k, Bri3bp, Fpgs, Ank1, Tmem70, Rbp1, Hcn4, Trpc3, Mak16, Rsl1d1, Gemin5, Farp1, Ptp4a3
